Organism: Homo sapiens
Source: Harmonizome dataset CM4AI KOLF21J CRISPRi Gene Perturbation Atlas
Set type: gene perturbation
Association: gene-gene perturbation associations by differential expression of gene A following perturbation of gene B
Measurement: gene expression by RNA-seq

Increased expression (408):
GSAP, AKAP5, ZNF311, RBM46, ARHGEF16, ST14, TEX261, PHLDB3, MAPK4, TOR2A, ARMC3, ITPRIPL2, ANKMY2, P4HTM, BIVM, RIPPLY3, ASGR1, CACNA2D2, LIMK1, MAPK13, TMEM53, PANX2, GIN1, ACAA1, FBXL3,
LOC730098, TLE2, CCDC7, ZNF214, TOLLIP, SBDS, KIF26B, PAMR1, DHDDS, EFCAB7, KLC2, GPATCH3, TNFAIP8L2-SCNM1, SYT2, CRPPA, PLPPR2, PLSCR4, NQO1, NAT9, ZNF157, ZBTB49, RHBDL3, PLPPR4, HEXIM1, TIPE3,
NR1H3, EDC3, FGFR4, KLHL14, MCTP2, DNAJC6, TFPI2, PIGO, SPDYE2, MLST8, SWT1, VPS4B, FPR1, MAP3K6, ZNF747, P2RY1, ZDHHC15, SPOCK2, WDR31, FBXO8, KCNMB1, DMP1, IFT27, PLCXD2, EFNA1,
IL1RAPL1, PLXNB1, ORAI3, CAPN12, XKR8, SLC4A11, PGAP3, ZDHHC16, CAPN10, SRL, THAP3, SCMH1, PPARGC1A, GCDH, SMAP2, NEK10, FAM131B, TRIM36, DUSP11, CCDC68, CASP8, P4HA3, SLC4A9, ZNF469, MYRF,
DCAF4L1, SYDE1, APLN, PPP1R1C, PLCG1, COL20A1, DPYD, PASK, DNM1L, PLEKHG6, RNF14, LYRM4, ZNF45, SOX6, SOX8, IKBKE, BMP8A, SACK1E, GLS2, NECAB3, STEAP1B, PDE6A, ZNF18, MICALL2, RAB36,
ZNF222, ZNF225, ZNF226, TRAPPC3L, C1orf74, FKBP6, GPX3, BEND5, GRAMD1C, DUSP4, HEYL, STX1B, DOK4, DECR2, RGMB, NOMO1, TBC1D30, CNIH3, PKD2L2, FMO5, AKNA, HPS6, SAPCD2, PRPSAP2, METTL25B,
FHIP2A, CFAP91, TSBP1, CCNP, ZNG1C, APP-DT, PGCKA1, SLC38A12, RTL5, TOGARAM2, CFAP418, PDE4B, UTP25, CRYBG2, SEPTIN5, LARGE2, MTARC1, SLC66A2, MARCHF2, CCN5, PRH1-TAS2R14, XKR5, PCDHB16, VASH1, DEPTOR,
PRSS12, MEX3B, TEK, S1PR3, HAPLN1, ZNF770, BBS10, ING3, ZIC1, TVP23A, LTBP3, MLPH, FGFRL1, FAM124B, DSG1, AGA, PRRG2, CATSPERG, TMEM233, ZAN, RUNX3, ARHGEF33, WBP1L, NPIPB6, TMEM117,
BEST3, SLC41A3, POU2F3, PILRA, ARAF, SPATC1, TOE1, ARMC12, EOGT, ARHGEF38, TBX6, FAS, C1QTNF6, ADGRB2, RASAL1, HSF2BP, BAK1, PPM1J, MAP6D1, PCDH12, ERCC8, POU6F2, SPINK9, SDF2L1, F2RL1,
OAZ3, FBP1, SWSAP1, ENOX1, UTP14A, PRMT2, FAM209A, PCDH10, EFHD2, KCNN1, RASGRP1, LMOD3, OSCAR, TMEM138, XK, C2CD4C, KLF3, ZNF547, BTN2A2, PMM1, ZNF709, TIPRL, GOLPH3L, ANKLE1, ACRV1,
PCDHGB6, APOM, IKBKG, SV2C, GLRX5, TIGD5, NRL, EME1, CDHR5, DCLK2, CRYBB1, MAPKBP1, AQP9, BTNL8, CCDC51, PPP1R14C, GCNT7, ZNF384, EFCAB13, WDR17, LDLRAD3, KCTD18, POMT1, STOM, RIBC2,
NR1D1, ADAP2, RBPJL, SLC35F4, GCNT1, ST7, DRC1, PYY, SLC22A2, ADCY10, ZNF213, SRCIN1, C19orf18, RILPL2, HSD11B1, RWDD2B, TRAK1, APOBEC2, ARHGEF37, MOB3C, LRRC17, CPEB2, ZNF333, AADAT, GLRB,
SMIM13, SCNN1A, SLC22A31, EEPD1, TYMP, CTSK, RPAP2, ACOT11, BASP1, CHST10, ACSBG2, DENND1A, CREB5, RAMP3, CENPU, MDFI, WHAMM, C12orf42, GJB7, PLXNA4, ATP2A3, CHD1L, TMEM167B, NLRX1, BTBD18,
SNX18, FANCD2OS, EPSTI1, LCA5L, ACADL, FAT4, METTL18, NPR2, PVALB, BMP4, PRDM11, GLIS3, PER2, ZNF614, C9orf153, ANKZF1, B3GALT4, NFKBIL1, RAPSN, H2BC10, MCOLN1, TRIM47, TRIM46, B3GNT9, ATG16L2,
SLC43A2, GPRIN3, TPX2, MFAP3L, ZNF699, SHF, SYCE3, UNC45A, EID2B, LPXN, SH2D3A, ACKR1, RGN, ABCA10, EPX, PSORS1C2, PAQR8, SMG9, ABHD5, NAP1L3, ECE2, CPQ, ALDH1L2, GNG8, SMYD4,
FAM174B, ZMYND15, PISD, CD177, MT1X, NAE1, UBAP2L, GLRA1, LIN54, KCTD9, MMACHC, ALG10, TMEM215, SAYSD1, MEIOB, WNT5B, UROD, CELSR3, KCNH8, ZNF536, SEC31B, FSTL3, MAPK8IP1, RTN4RL2, TRPM1,
ADM2, ARHGEF7, SAMD4A, SRPRA, POR, RNASEH1, CYLD, ARL5B

Decreased expression (220):
MDC1, DAB2IP, DCAF12, RPE, ATXN7, JPH1, STARD3, BDH1, MROH1, MPND, HBS1L, GFM2, MCM10, MTFMT, PALS1, ANKS1A, ANKRD13D, METTL21A, BPNT2, PLPBP, DDX52, SLC18A2, PDIA5, ITGB1, ZNF805,
CILP2, ATG4D, DEGS1, BTN3A2, MED11, PDZD11, NF2, VWA5B1, EHD1, ZNF665, ERV3-1, RRAS, GPR158, CASP6, TRIM11, LBH, TIMMDC1, SEC24A, LEMD3, SLC44A2, ACAT1, TTC8, PGBD5, FBXL12, BRPF3,
INSIG1, NAGK, C1GALT1C1, NAGA, MTERF3, ARHGEF10L, SDF4, ZNF616, ARRDC1, SPP1, TTLL1, DCHS2, CFAP92, UFL1, ELOVL7, DPP9, STX18, TMEM260, LIFR, RAB35, L3MBTL4, CCHCR1, ELAC1, KCNQ4, SATB2,
PLPPR1, LHFPL6, MTARC2, CBARP, MARCHF1, FZR1, LOC124904942, BEND7, GORAB, FAXDC2, METTL4, PNPLA7, CLDN3, KCNC4, PTPRE, DPF1, MDP1, BRSK2, ZNF587, STK40, AMN1, CYB5R3, FNTB, ARHGAP1, MTMR10,
ID2, PSMC3IP, LZTS3, NAA30, LCTL, FAM162B, ZNF573, SNAP47, UACA, NOTO, DCLRE1A, NEK6, KIF7, TBC1D17, GCH1, MTFR2, RIMS4, WDR45, ZNF623, ISY1, ARL2BP, AAR2, PALM, HDAC6, NMT1,
FBXO31, ZNF362, ENDOV, ACOX1, SULF2, TOB2, ALPK3, RSAD1, ARHGAP22, CYP2R1, CD55, KRTCAP3, ABCE1, FMR1, PPA2, AGMO, SSBP4, PDXK, ELP3, ACACA, GAS2L3, PCSK5, PSMB8, NRCAM, PRH1,
ZNF519, NUP155, HMCES, SHARPIN, PTDSS1, NADSYN1, GDAP2, ZNF276, BROX, SMIM15, ZNF512, GSDMD, VEGFB, DCAF16, CKAP2L, ERAP1, NPIPB5, CAMK2N1, SLC19A1, PYGB, PDE10A, TTC33, DSEL, EPPK1, KLHL20,
NUDT22, PPP4R2, ITPA, TRAF5, EYA3, ADAMTS13, UEVLD, AXIN1, NFRKB, NEFH, SLC25A22, TICAM2, SMAGP, FZD7, B4GAT1, MCTP1, PDGFRL, ABHD8, TSPAN33, ZKSCAN8, GRIA3, WDHD1, SLC27A2, ARMCX4, NEURL1B,
ANKRD36C, ADAMTS8, PHF21B, HMGB3, CHAF1A, NF1, PFKFB3, VAPB, GNAI1, LSS, MAPK9, HIBADH, ATP1B1, NDUFS1, CANX, NDUFV3, NINL, NUP54, MBD2, ADH5

Set: PPIL2
peptidylprolyl isomerase (cyclophilin)-like 2. This gene is a member of the cyclophilin family of peptidylprolyl isomerases. The cyclophilins are a highly conserved ubiquitous family, members of which play an important role in protein folding, immunosuppression by cyclosporin A, and infection of HIV-1 virions. This protein interacts with the proteinase inhibitor eglin c and is localized in the nucleus. Multiple transcript variants encoding different isoforms have been found for this gene. [provided by RefSeq, Jul 2008] (NCBI Entrez Gene Database, 23759)
